Organism: Homo sapiens
Source: Enrichr library LINCS L1000 Chem Pert
Set type: genes differentially expressed after treatment with a drug or compound
Resource: https://clue.io/

Up-regulated or higher (77):
ABCB6, ABI2, ACAA2, ACOT11, ADK, AOX1, APMAP, BCL7C, BTF3P11, CAPRIN1, CCDC25, CCND2, CDC14B, CDH3, CGA, CHRDL1, CSF2RA, CTNNAL1, CTTN, CXCR5, CYP2E1, CYP2R1, DEFB1, DICER1, DNMT1,
DSP, DYNC1LI2, EI24, EIF3A, ELP4, ENPP1, FERMT2, FOXM1, FRS2, FSD1, FZD9, GAPDH, GNB5, GNG5, GTPBP8, HAVCR1, HLA-DRA, HTR5A, IFT122, IGHMBP2, LASP1, LGALS8, LMX1B, MAGI1, MAPKBP1,
MARS1, MLEC, NPHP4, NPY, PCNA, POLD4, RBKS, RELB, RTN3, SFRP1, ST6GAL1, SULT1E1, SYT11, SYTL2, TAPBPL, TAX1BP1, TBC1D1, TBX10, TM4SF1, TSKU, VAMP2, WASHC3, WSB1, XK, YME1L1,
ZNF10, ZNF355P

Down-regulated or lower (97):
TRAM2, RPN1, ADPRH, CPNE6, ARHGAP35, SIKE1, HROB, ATP6V0C, APAF1, ZSCAN2, CLDN9, CEBPE, ADAMTS7, CCNF, DCAKD, COL4A6, CLDN7, NXT1, KCNJ12, ZSCAN18, EGFR, OXCT1, CA14, CACNB1, DUSP3,
NOLC1, CCDC40, DPYD, DEGS1, CDV3, BCLAF1, DNAJC28, PVRIG, CAV2, H1-1, FOLH1, KDELR2, STAT5B, SLC22A1, CDKL5, MYOZ1, HDC, ERBB3, ALOX12, HHEX, SACK1E, ARFIP2, DNAAF2, ASB1, BACH1,
CDKN2D, PSMC6, COL10A1, DLEC1, CCL18, AMH, BCAT1, COL8A1, PYY, DSCC1, YJU2, FGFR2, CENPS, IL1B, CIAO3, PLXNA1, IFNA2, TFDP1, CD7, ELMO1, BCL2L10, BABAM2, SLC3A2, AKT1, AQP1,
ABCA5, ATXN7L1, EFCAB14, PLEKHH3, CIB2, GFI1B, ACSBG1, PSME2, RRN3, AKR1C1, GABRA4, NOSIP, TIMM17B, DCPS, COL5A1, ZNF287, CD86, DHRS2, SSTR3, ACOT13, PTK2B, CLEC4M

Gene list: CPC001 HCC515 24H-wortmannin-10.0
